Organism: Homo sapiens
Source: Harmonizome dataset LINCS L1000 CMAP Chemical Perturbation Consensus Signatures
Set type: small molecule perturbation
Association: gene-small molecule associations by differential expression of gene following small molecule perturbation
Measurement: gene expression by L1000 assay

Increased expression (254):
DDIT4, MAFF, PPP1R15A, NR4A3, GDF15, HMGCS1, RAB7A, BHLHE40, NAB2, TNFAIP3, ICAM1, ZNF473, NDEL1, YRDC, SLC3A2, XBP1, ZFP36, CHIC2, RELB, GNL2, NFIL3, MCL1, KDM6B, TSC22D3, NR4A1,
IFRD1, UBB, DDAH1, HERPUD1, GEM, ATF3, TRIB1, KRT9, HBEGF, UPP1, PHLDA2, RNMT, CEMIP2, NUP58, BAG3, DUSP5, BUD31, NR4A2, CXCL8, HYAL4, OCRL, DUSP6, CYP51A1, NPC1, ALOXE3,
ULBP1, KRT75, CCL20, TSC22D2, IL24, BCL6, IL33R, TLE3, TIPARP, PNP, TCHH, ZNF140, THBD, MAFB, PLAUR, NGFR, LDLR, SLCO4C1, NEU1, GH1, JMJD1C, CEBPB, DUSP14, HSPA6, RND3,
CSH1, PRDM1, ARG1, YARS1, MYC, CRCT1, MAP1LC3B, TGM3, DNAJC2, NAPA, HLA-G, PELI1, ZNF215, ZNF394, CD79A, RGS2, HBP1, NFKBIE, CRY1, STX3, GNPDA1, COQ10B, STC2, HLA-C, CDKN1A,
C5orf22, TPD52L2, SNRK, MNT, SPTLC2, BCL7B, SERINC3, CDSN, NAA16, IL6ST, HSPA1A, SLC19A2, CD55, BCL10, IL36RN, CHAC1, GADD45B, SPRY4, FOSL1, ACKR1, HMOX1, NFKB2, LY6G6C, CRISPLD2, UBAP1,
BTG1, EGR3, LIF, S100P, CDK17, EIF1, EMP1, IGF2R, ZNF134, KLF6, RSRC2, CDK5R1, CYP1A1, KLK13, MPZ, MCTP1, ATP6V0C, AHCTF1, RIOK3, BUD23, SSUH2, STAB2, DAZL, ASNS, ABL2,
RMC1, SERINC1, RRN3, TPP1, ZNF419, FEZ1, ZC3H12A, EDNRB, ATF4, RPL26, SEC24A, PLEKHO2, KCNMB3, YWHAH-AS1, SERTAD2, CACYBP, ADIPOR1, EBF2, RAP1B, DLX2, DEFB4A, SERPINH1, CBLB, OSTM1, ZNF408,
TNFRSF12A, PRKAA1, HSPA5, BACH1, GPR137B, SNCA, ATG101, KLF10, FCMR, KLHL18, ELL2, FCN1, ARHGEF5, SEL1L3, LCE2B, KDM7A, ZNF211, TFAP2C, GOSR2, GPR50, PSAP, EIF1B, WHR1, MXD1, NOL3,
SLC17A3, BRAF, ZBTB11, SPAG9, IL1B, RAE1, KRT34, MSMO1, WAC, DNAJB4, GFRA3, CSRNP2, PHLDA1, SULT1C2, NCBP3, TIE1, SHMT2, TBC1D15, NFKB1, IL11, CEBPG, RND1, FOS, OGA, BAG1,
YIPF3, PTPRE, CXCL3, EPRS1, IER2, RIPK2, TFDP3, PER1, JMJD6, PSAT1, STIP1, DMPK, ZRSR2, NXF1, AHR, NRIP1, COXFA4L2, TSPYL2, CCDC59, PDGFA, GTPBP4, GPC4, RNF10, RIT1, MAP2K3,
U2AF2, ARPC3, DNAJB9, SH2B3

Decreased expression (199):
PSRC1, NIF3L1, FADD, TMEM177, FASTKD1, CYBC1, CDCA3, TOP2A, SH2D2A, SMARCE1, GGA3, GINS1, VPS33B, CCNB1, FAHD2A, RAD54B, ORC2, ASPM, ASIC1, ZMYM3, ZNF248, PURA, TYW2, LRFN3, ANAPC1,
PLA2G1B, PA2G4, CENPF, COQ9, BRD3OS, ZBED5, WNT2B, TMEM223, HPS6, MSL1, APEX1, GEMIN6, PRC1, SPOCK3, STARD7, CBY1, EPB41L1, PSMB5, C2orf68, PMS1, SLC25A12, CCNF, LDLRAD4, SUOX, ARMC1,
OXLD1, PYCR3, DCTN2, TRAPPC12, BUB1, SLCO1A2, MTCL2, GPSM2, TPX2, PFN2, PLK1, SIRT4, CDC20, ABCD2, PRRX1, PRORP, DYNC1I2, EXOSC7, UNC5C, CDKN2AIP, ZNF204P, MSRB1, CROT, MPI, PMPCA,
ACTR1B, ZNF22, KIFC1, DDX23, DHX35, AMZ2, ANGEL1, RFX7, METTL8, DYRK4, PREB, CPOX, RHOT1, ACSF2, ZHX3, DNAJC16, ANKRD36, PTPN4, GTSE1, KLF3-AS1, SPDL1, ESPL1, TIA1, SLC25A23, GCG,
VDAC3, TUBGCP5, CATSPERB, COASY, CCND1, TRIP10, LRP6, MMACHC, MUS81, DGLUCY, CIAO1, SLC25A10, MPST, H1-2, DNAAF2, CRYGB, MOG, ARHGAP11A, TUBAL3, EFNA4, POLA2, DOLK, MTNAP1, ANP32A, KIF18B,
C14orf93, SEPTIN8, HS3ST3A1, ABCC9, MRPL58, CUEDC1, ELK4, LY75, CUTC, CASP6, TSEN2, CREBZF, ZNF133, NEB, CAMK2G, OXSM, KDM8, GPHN, PTPRO, KIF20A, METTL3, RTCB, MKI67, VANGL1, TDRD3,
TASOR, HMGB3, TAF6, CDH8, IGSF6, CCDC71, C11orf71, CBFA2T2, DPY19L2P2, DRD1, POLG, FRMPD4, DPYSL3, ENGASE, RPGRIP1L, KPNA2, CDH9, TRIM14, NTHL1, WDR59, BUB1B, BMPR1A, INTS5, LZTR1, LRRC37A4P,
KAT2A, TFAP4, RBMX, MRPL4, SCRN3, COMT, RTF1, KLHL23, COA3, CAMK2N1, CCR5, NEIL3, CCDC85B, RBM12B, C3orf18, MRPL17, ERBB4, PRKAR2A, TDP1, XPO1, H2AX, PARP16, USP49, AKAP1

Set: BRD-K68328788
